Organism: Homo sapiens
Source: Enrichr library LINCS L1000 Chem Pert
Set type: genes differentially expressed after treatment with a drug or compound
Resource: https://clue.io/

Up-regulated or higher (18):
PODNL1, IFT122, ADAMTS7, NPAS1, ARHGAP35, DPY19L1, MPP3, AASS, CD320, SPICE1, ALDH3B1, GPNMB, SIGLEC8, ISL1, COPZ2, ITFG2, DSG2, IFT81

Down-regulated or lower (21):
ITGA6 CEP135 PPP2R5D IGFBP1 ATP2B1 NSUN6 ITGA5 AGXT PTPN1 NCK2 BCL7A EYA2 PPBP COL4A3 ERBIN BBIP1 CASP6 RPP38 DOCK6 GOLGA1 CA14

Set: CPC006 HA1E 6H-cytosporone b-10.0
